# Bergenin_NCI-H661

Organism: Homo sapiens
Source: Harmonizome dataset Tahoe Therapeutics Tahoe 100M Perturbation Atlas
Set type: drug perturbation
Association: gene-drug perturbation associations by differential expression of gene following drug perturbation
Measurement: gene expression by RNA-seq

Bergenin perturbation in NCI-H661 cell line (Tahoe Therapeutics)

Increased expression (100):
VIM, GAPDH, PTMA, COL3A1, TMSB10, RPS16, RPS12, ENO1, B2M, RPS8, RPS6, CDH10, ACTG1, IMMP2L, SNX6, JMJD1C, EIF1, RPL19, MDK, P4HA1, H1-0, RPS19, FN1, PGK1, NR2F1,
RPLP1, TPT1, IRF2BP2, ANKRD12, RPS25, RPS2, AKAP9, RPL11, RPL37A, ISG15, RPS3, UACA, BMPR2, KMT2C, HECTD4, SCD, SCAF11, B4GALT5, RPL26, WSB1, AKAP12, RPL30, PSMA7, RPLP0, FTL,
TOP2A, RPL12, HSPB1, IGF2, RPL5, SQSTM1, PCDH18, APLP2, RPL35A, DCP1A, WWOX, YWHAB, TAOK1, RABGEF1, RPL9, ZCCHC7, NBEAL1, FOXG1, ZFP36L1, MT2A, RPL37, RSL1D1, CITED2, COL1A2, SPTSSA,
RPL31, RPS27A, RALGAPA1, CEP350, VPS13C, REST, STAT1, DARS1, STMN1, RPS24, ZFR, PDIA3, DDIT4, SERPINE1, ITPR2, ZNF146, NSD3, EAPP, ZC3H12B, ASAP1, FST, SFTPA2, MYL12A, PHF14, CALR

Decreased expression (100):
TSC22D2 BACH2 ADGRV1 COL11A1 ROBO1 ITGAV MED13L CDH6 ADAM9 RERE MYO10 KCTD16 PGAP1 ERBB4 PRR16 ANKRD33B CDC73 FNDC3B ZEB2 STRN3 SHROOM3 DYRK1A BMPR1A CTNNA2 QKI
PPP1R12A IGF1R GPC3 MLLT10 LHFPL6 HS3ST5 PUM1 ENAH RBM20 NTM SEMA3A ZNF292 TRPS1 TBL1X COL5A2 DDAH1 WDR43 TBC1D12 PPP4R1 CTNNA3 RHEB ZNF385D UBR5 ACSL3 AFF1
PLEKHB2 FUBP1 RFX7 GNB1 CHD1 SLIT2 EIF3E PTK2 HP1BP3 TRIO OPHN1 ASNS GULP1 TMEM39A HBP1 DST HNRNPM RBM39 FAM171B JARID2 MCTP1 ZFAND3 PTBP2 HMCN1 EHMT1
EPB41L5 PICALM ZNF608 SPAG9 NAA15 CALCR TFG NELL2 SFPQ HNRNPU USP3 UBN2 AP3B1 RAB10 POGZ STAG2 ADGRL2 RLF BRWD1 GPCPD1 SLC5A3 EWSR1 PDGFC RAB3GAP1 SAMD4A
